# CPC012 MCF7 24H-BRD-A51777634-10.0

Organism: Homo sapiens
Source: Enrichr library LINCS L1000 Chem Pert
Set type: genes differentially expressed after treatment with a drug or compound
Resource: https://clue.io/

Up-regulated or higher (167):
GHR, ABCA6, BAP1, PAX4, STIMATE, TANK, TENT4A, C19orf53, PTGDR, PSMA7, ASCC1, PTPRC, ZXDB, SNCA, APEH, HCG4B, IQGAP1, FBXL12, GPC1, FBXL6, CDC14A, ITGB1, ESR1, CNPPD1, GTF2H3,
EDDM3B, EIF3M, JPT2, GBE1, CEP83, ASRGL1, TLCD3A, CROCC, SHTN1, CEP76, CFH, CETN1, ACVR1, EPM2A, RNASET2, AKT1, CDC42EP1, ABCA4, PPP1R17, MMP1, BRAP, SLC2A6, DCAF11, PDGFRA, LONP2,
PKP3, UNC93B1, ADAMTS8, SEC63, APOE, AASS, CD300A, CHMP1B, RBM15B, PRG4, F11R, CRY2, CDHR1, DLGAP4, FUT4, PTK2B, FOSL2, HNRNPA3, RHOV, PTGES, VWA7, BIRC2, KCNJ3, ADH5, DCK,
ABCC6, PRY, SHC1, DHTKD1, FLJ42627, IFT20, DHRS2, NR1H2, ATP2B3, ERAP1, PATJ, ABCF2, SIRT3, ARHGAP19, UBQLN2, GDF10, ERLIN1, PSMB8, FOXL1, DNAJC6, GAPDH, PLCE1, DDB2, ERAL1, CRYZ,
MIA2, CACNG5, LMO4, IFT122, TCP11L1, ADCYAP1, RRP8, ZC3H7B, CLN5, KATNA1, ABCA5, MLNR, APC2, KCNJ12, ZWILCH, HS3ST3A1, FAM135A, FAM163A, COL4A3, BHLHE40, DPYSL4, PPFIBP2, GRN, GADD45B, IDUA,
SYNGR3, ANXA4, PPIL2, CARD10, CLU, RAP1GAP, ATXN10, ARHGAP22, CBLL1, ETV2, ARHGAP35, CPD, CACNG4, ENSA, ZWINT, KCNK5, FAIM, B9D2, AK2, PTPRO, CCNB2, NKAPD1, CDKN2D, COLGALT2, NUP93,
GYS1, CTRB2, KIR2DS5, HUS1, CEP72, GRID2, NUP42, OTOF, CST6, DNAL4, PTN, ATP2B1, FOXG1, GNL3L, TRIM13, ISYNA1, ASMTL

Down-regulated or lower (143):
AAGAB, ABHD2, ACTB, ACTR5, ADAM22, ADAM5, ADCY1, ADD3, AGXT, ALDOC, AMD1, AMH, ANAPC5, ANKLE2, ANKRD13C-DT, ANKRD2, ANKRD36BP2, ANXA3, ANXA5, AP4S1, APAF1, APPBP2, ARHGAP32, ARHGDIB, ARHGEF10,
ARHGEF40, ARL1, ARMC8, ARMH3, ARRB2, ASB1, ASTN1, ATP2A3, ATP5MJ, ATP6V1D, ATP9A, BAD, BCAR3, BCL7A, BTN3A1, C2CD2, C6orf62, CALCRL, CAPN2, CCDC33, CCDC40, CD3G, CD47, CD7, CD80,
CD84, CD86, CDC14A, CDC25A, CDH18, CDKL5, CENPA, CES3, CHIC2, CHKA, CHMP2B, CIC, CLDN9, CMPK1, CNIH1, COA1, COASY, COL4A6, COL5A1, CPNE3, CYP3A43, DAXX, DBN1, DEGS1, DLX4,
DUSP3, EED, EFCAB14, EGFR, EIF4EBP1, ELMO1, FERMT2, FFAR2, FGFR2, FUBP1, FYN, GABBR1, GABRG2, GABRR2, GFI1B, GNA11, GPATCH3, GPR25, GRK3, GSTA1, GTF2A1, GUCA2B, GUCY1A2, GZMH, H2AC8,
H2AZ2, H2BC5, HFE, HIF1A, HNRNPC, HPGDS, HROB, IKBKB, IL1R1, JMJD6, KCNK15, KIFBP, KYAT3, LHX1, LPGAT1, LSR, MAP1LC3B, MAPK13, MRPL19, MSH6, MTCL1, MYL9, NPAS2, NQO2, NR2E3,
NRSN2, NRTN, ODR4, OPLAH, OXCT1, P4HA2, PPP1R13B, PPP1R14B, PSME2, PTPN21, PVR, RPN1, STAT5B, TFDP1, TIMM17B, ZC2HC1C, ZMYM2, ZNF862
